LJP005 MCF7 24H-NVP-AEW541-3.33
Homo sapiens, Enrichr library LINCS L1000 Chem Pert

Set type: genes differentially expressed after treatment with a drug or compound
Resource: https://clue.io/

Up-regulated or higher (22):
- SELENOP (selenoprotein P)
- MBTPS1 (membrane bound transcription factor peptidase, site 1)
- SELENBP1 (selenium binding protein 1)
- MT1E (metallothionein 1E)
- C14orf132 (chromosome 14 open reading frame 132)
- MT1M (metallothionein 1M)
- ANKRD36B (ankyrin repeat domain 36B)
- RPL31 (ribosomal protein L31)
- MT1X (metallothionein 1X)
- SCD5 (stearoyl-CoA desaturase 5)
- PLAC8 (placenta associated 8)
- PSD3 (pleckstrin and Sec7 domain containing 3)
- MT1F (metallothionein 1F)
- FBN2 (fibrillin 2)
- OPHN1 (oligophrenin 1)
- TMT1A (thiol methyltransferase 1A)
- MT1G (metallothionein 1G)
- HBP1 (HMG-box transcription factor 1)
- EFNA1 (ephrin A1)
- NOP53 (NOP53 ribosome biogenesis factor)
- CCNG2 (cyclin G2)
- RBP4 (retinol binding protein 4)

Down-regulated or lower (7):
- ATG3 (autophagy related 3)
- CCNE2 (cyclin E2)
- CYP1B1 (cytochrome P450 family 1 subfamily B member 1)
- ENO1 (enolase 1)
- RGS2 (regulator of G protein signaling 2)
- RRM2 (ribonucleotide reductase regulatory subunit M2)
- TUBB6 (tubulin beta 6 class V)
